Experiment: EGR3 KD HUMAN GSE52108 CREEDSID GENE 2231 DOWN
Species: Homo sapiens
Database: ChEA3 benchmark signatures
Content: genes that go down after a single transcription factor is knocked out, knocked down or overexpressed (GEO study)

Genes (351):
SPARC, GJA5, HERC2P9, IL1A, DDX27, SERPINB1, OR7E14P, MDK, IFNGR1, GPRC5B, RIC8A, ACSS3, PAPSS2, SLIT2, GPR176, CCNDBP1, CHRNB1, EDN1, CXCL6, ANKRD1, ZBED2, SLC2A3, XPO5, PSMD13, AIM2,
SLC2A14, EPHX4, CCDC80, KISS1, PALM2AKAP2, ICAM1, ZNF625, NUAK1, TPM1, AVEN, RRAS2, KBTBD11, MX1, TNFSF18, CST6, RBM11, SVIP, VGLL2, IRF7, MLLT11, KRT13, SPPL2A, STX7, BACE2, HSD17B12,
CHSY3, PTGES, ITGA2, GCNT1, BLOC1S6, DAPK1, VARS2, VGLL1, CRISPLD1, ARFGAP2, BDNF, PHACTR3, ADAMTS6, NPFFR2, TBC1D19, FZD10, KRT34, VWA5A, PROS1, API5, CARD6, GBP1, PLK2, SYCP2L, BMAL1,
CASP4, GABARAPL3, LINC00294, IFI35, ARHGDIB, SLC35F3, USP47, FAM8A1, NUAK2, PDGFRL, ROR1, KRTAP2-3, STXBP6, UBL3, OAS1, PAX6, DCLK1, PLAT, PRSS35, IGFL1, TNFAIP3, RFTN1, ZNF804A, MIA, ALPP,
EVA1A, NFKBIE, NUFIP1, CCPG1, ACP2, DCDC2, TMEM9B, TCP11L1, STEAP4, MARCHF4, PLAAT3, LRRC34, FLII, RETREG1, MME, CA2, CYP27C1, NFKBIA, DYRK4, TMOD3, DAW1, PLCL2, TUBB2B, FLNC, RGS2,
AKT3, SLC7A11, MOB3B, CCN2, CEMIP2, PTGS2, HSPH1, EFNA1, HSD3B1, ITPRIPL1, NRCAM, GPR37, SAA2, IL7, LCN2, ZC3H12A, RNF182, TNNC1, TRAM1L1, PLEKHA7, DYSF, GABARAPL1, TNFSF15, PLXDC2, ADM,
FBN2, AGPAT4, SLC1A3, IGFBP4, PLSCR4, CTSC, ASB9, SACS, PGBD1, MIR22HG, SLC27A2, ZNF204P, PLD5, TMEM200A, NUP160, C3, TKTL1, EMB, DHRS13, LINC00958, KRT33A, CHRNA5, IGFBP3, APPL1, SLFN12,
LIMA1, EPSTI1, PRR5L, ANKRD6, SGK1, NECTIN3, ZNF91, FHL1, SLC26A2, DEPDC7, PRSS12, MFAP5, ADAMTS12, QPCT, SCEL, CLK3, IL1R2, RBMS1, BST1, GPR85, MCOLN3, ANKRD33B, GPC4, SNORD123, THBS2,
PARP8, IL6, NFKBIZ, PLA2G4A, OGFRL1, PRSS16, SDC2, CXCL5, ZNF680, RHOV, FAM107B, ROBO1, LAMP3, FHOD3, CACNA2D1, PANX1, RNF217, INHBA, HHAT, PIGB, HRAS, EDIL3, SS18, TAP1, MOXD1,
SMCO4, BCAT1, LRP12, UBE2J1, ALKBH3, RELB, SLC22A4, CCL5, SEMA5A, OAZ2, PARVA, STC1, NEU1, SERPINB7, NID2, SERPINB2, DPYSL3, RAB42, MIR155HG, NIPA1, BIRC3, EXT2, ANTXR2, LOX, GXYLT1,
ZNF322P1, SMIM13, UBR1, MT-ND6, EXT1, SLCO1B3, ARHGAP42, IFI27, SMARCA1, IFI44L, GAB2, STYK1, GLRX, RASSF2, NEDD9, TLR3, SH3BGRL2, EEIG2, NRIP1, ZNF658, SLC44A2, CD59, IL15, AASS, ADAM10,
TLNRD1, GJA1, NR3C2, CALB1, SLC46A3, PLCB4, GPR63, NIBAN1, AKAP12, SLC16A9, TRAF4, TLR4, LIPG, VSTM1, SERPINE1, RASSF10, OPTN, TMEM52B, CLDN1, SERPINI1, SEL1L3, MAP3K5, TEAD1, LTB, ARHGAP28,
TFPI2, CXCL3, PROSER2, IRF9, MIR181A2HG, RNF144B, AOX1, MYADM, CXCL1, RIMKLB, ITGB6, TMEM98, GIPC2, MINDY2, ELOVL7, CHST9, NMB, CARD16, GNG11, CXCL8, FBN1, TMEM170B, OAS3, MSANTD4, IL7R,
NDUFAF1, MX2, PLPP3, C4BPB, RAB27A, SLAIN1, NEDD4, EFL1, TMEM45A, MAOA, KPNA5, RIMS2, CHST2, BTN3A3, OLR1, SRGN, FBXO25, FN1, KCNRG, PCDH7, THBD, CCL20, PTX3, PICSAR, ADAMTS1,
TGM2
